Gene set: CPC003 HCC515 24H-remacemide hydrochloride-10.0
Species: Homo sapiens
Database: Enrichr library LINCS L1000 Chem Pert
Set type: genes differentially expressed after treatment with a drug or compound
Resource: https://clue.io/

Up-regulated or higher (65):
- ABAT (4-aminobutyrate aminotransferase)
- ABCA1 (ATP binding cassette subfamily A member 1)
- ABHD6 (abhydrolase domain containing 6, acylglycerol lipase)
- APOBEC3A (apolipoprotein B mRNA editing enzyme catalytic subunit 3A)
- ARSD (arylsulfatase D)
- ATP11B (ATPase phospholipid transporting 11B (putative))
- ATP6V0A2 (ATPase H+ transporting V0 subunit a2)
- BRD3OS (BRD3 opposite strand)
- CASKIN2 (CASK interacting protein 2)
- CCNC (cyclin C)
- CCND2 (cyclin D2)
- CD163 (CD163 molecule)
- CD320 (CD320 molecule)
- CD81 (CD81 molecule)
- CDKN2A (cyclin dependent kinase inhibitor 2A)
- CEP76 (centrosomal protein 76)
- CLN3 (CLN3 lysosomal/endosomal transmembrane protein, battenin)
- CNPY3 (canopy FGF signaling regulator 3)
- CPD (carboxypeptidase D)
- CRYGC (crystallin gamma C)
- CTNNAL1 (catenin alpha like 1)
- CYP1A2 (cytochrome P450 family 1 subfamily A member 2)
- DBP (D-box binding PAR bZIP transcription factor)
- DUSP7 (dual specificity phosphatase 7)
- ERGIC3 (ERGIC and golgi 3)
- FSD1 (fibronectin type III and SPRY domain containing 1)
- GCLC (glutamate-cysteine ligase catalytic subunit)
- HNRNPH2 (heterogeneous nuclear ribonucleoprotein H2)
- IFNAR1 (interferon alpha and beta receptor subunit 1)
- IFT122 (intraflagellar transport 122)
- IKZF1 (IKAROS family zinc finger 1)
- IQSEC3 (IQ motif and Sec7 domain ArfGEF 3)
- ITCH (itchy E3 ubiquitin protein ligase)
- ITPR1 (inositol 1,4,5-trisphosphate receptor type 1)
- KARS1 (lysyl-tRNA synthetase 1)
- KCND3 (potassium voltage-gated channel subfamily D member 3)
- KCNJ13 (potassium inwardly rectifying channel subfamily J member 13)
- KCNK5 (potassium two pore domain channel subfamily K member 5)
- KNG1 (kininogen 1)
- KRT4 (keratin 4)
- KRT5 (keratin 5)
- LETM1 (leucine zipper and EF-hand containing transmembrane protein 1)
- LGALS8 (galectin 8)
- LMO4 (LIM domain only 4)
- LSM14A (LSM14A mRNA processing body assembly factor)
- MARS1 (methionyl-tRNA synthetase 1)
- NPAS2 (neuronal PAS domain protein 2)
- NPHP4 (nephrocystin 4)
- NPRL3 (NPR3 like, GATOR1 complex subunit)
- NRXN2 (neurexin 2)
- OGT (O-linked N-acetylglucosamine (GlcNAc) transferase)
- OR10J1 (olfactory receptor family 10 subfamily J member 1)
- PGGT1B (protein geranylgeranyltransferase type I subunit beta)
- PMS2P5 (PMS1 homolog 2, mismatch repair system component pseudogene 5)
- PRAF2 (PRA1 domain family member 2)
- PSG3 (pregnancy specific beta-1-glycoprotein 3)
- RASA1 (RAS p21 protein activator 1)
- RFX1 (regulatory factor X1)
- SNHG20 (small nucleolar RNA host gene 20)
- SOS2 (SOS Ras/Rho guanine nucleotide exchange factor 2)
- SYNRG (synergin gamma)
- TANK (TRAF family member associated NFKB activator)
- TJAP1 (tight junction associated protein 1)
- ZNF10 (zinc finger protein 10)
- ZNF493 (zinc finger protein 493)

Down-regulated or lower (32):
ACRV1 AKR1C1 AP3S2 ARHGAP25 ARHGAP35 ASMT ATF4 ATP6V1E1 BABAM2 BLNK BLOC1S1 CEP135 CHEK1 CLDN7 CREBBP DKK3 DPT DRAM1 EHD1 EHD2 EPB41L1 ERG GNAT1 GRM5 HADHB
HESX1 NET1 PHKB RPL39L SGF29 UBE2J1 ZNF821
